Silenced gene: TMEM190
Species: Homo sapiens
Database: CM4AI KOLF21J CRISPRi Gene Perturbation Atlas, Harmonizome

Up-regulated genes (266):
A4GALT, ABCA6, ACOT1, ACVRL1, ADCY3, ADH7, AIFM3, ALOX15B, ALOXE3, AMIGO3, AMPD1, ANKS1B, ANKZF1, ANXA6, AP1G1, AP1M2, APOA2, ARHGEF39, ASB12, ASCL3, ASTL, ATL2, ATP11C, BAIAP3, BIN2,
BLM, BMI1, BNC1, BTF3, CAPN8, CATIP, CCER2, CCL5, CCNA1, CCR6, CD151, CD22, CD8B, CEACAM20, CELA2A, CFAP47, CHD5, CHST5, CILP, CISH, CLEC20A, CLIC5, CLPTM1, CNGB3, COX7B2,
CRH, CSTL1, CTF1, CTSS, CYP4B1, CYSLTR1, DAO, DDI2, DDX53, DEFB135, DLX3, DMTN, DPH2, DQX1, DRC7, DUSP29, DYNC1H1, EHMT1, EIF5, ELF5, ELOVL3, EMP1, EPO, ERVV-1, EVA1A,
EVPLL, FAM135A, FAM228A, FBXO34, FCRLB, FGD2, FHDC1, FMO2, FOXI2, FRS3, FSBP, FXYD2, GAREM1, GATA1, GATA3, GFRA3, GLTPD2, GNG8, GOLGA2, GPR21, GPR75, GPRC5D, GRAPL, GRSF1, GUCA1A,
GUCY2C, GUCY2F, HBZ, HES2, HIC1, IGIP, IHO1, IL17REL, IL2RG, ILDR1, IQGAP2, ITGAM, ITGB7, ITIH6, JUND, KCNJ1, KCNJ9, KLHDC1, KLHL6, KLK7, KRT86, KRTAP8-1, LAMB4, LCNL1, LGALS14,
LINGO1, LIPF, LOC124902436, LY6H, LYSMD3, MAML3, MEIKIN, MFAP5, MIER3, MOS, MPDZ, MPP4, MTTP, MUC2, MXD4, MYADML2, MYH15, MYL5, NANOS2, NBPF19, NCOA3, NEUROD1, NHERF4, NIPSNAP3B, NLRC3,
NLRP3, NME7, NPFF, NPNT, NRIP1, NSG2, NT5DC1, NWD1, OR2A1, OR2B6, OR52A5, OR56A3, OR6F1, ORMDL3, OXER1, PABPC1L2A, PARP12, PATE3, PCDHA2, PCDHB13, PCDHGA2, PCDHGB4, PCF11, PCTP, PDE1B,
PDGFA, PEX39, PHOX2A, PITX2, PLA1A, PLCH1, PLEK2, PNLIPRP1, PNLIPRP2, POU4F2, PRCP, PRH1-TAS2R14, PRKDC, PRSS53, QRFP, RASL11A, RBFA, REP15, RFPL1, RGCC, RGS8, RHCG, RHO, ROPN1L, RPA4,
SCG2, SCNN1G, SEMG1, SERBP1, SERPINA11, SIGLEC11, SIGLEC9, SIX2, SLC16A8, SLC26A4, SLC45A2, SLC5A1, SLX1A, SNX15, SPDYE6, SPEGNB, SPG11, SPHK1, SPINK13, SPMAP2L, SPMIP7, SPTB, SQSTM1, SSBP1, SSX2B,
STAG2, STING1, SYNE3, SYTL4, TARDBP, TBC1D28, TBC1D3B, TCP11X2, TEKT1, THG1L, TMEM156, TMEM204, TMEM213, TMEM217, TMEM86B, TOM1, TOR2A, TPPP2, TPSB2, TRAM1L1, TREX2, TRIL, TRPS1, TTPAL, UBA7,
UBE2D3, UBE2J2, UPK3B, VAX2, VCX3A, VSX2, VWC2L, WDR93, XPNPEP2, YWHAG, ZDHHC8, ZG16, ZNF264, ZNF534, ZNF613, ZNF66
